# succinylsulfathiazole-2821

Organism: Homo sapiens
Source: Harmonizome dataset CMAP Signatures of Differentially Expressed Genes for Small Molecules
Set type: small molecule perturbation
Association: gene-small molecule associations by differential expression of gene following small molecule perturbation
Measurement: gene expression by microarray

Increased expression (100):
ARL4C, TK2, ATG3, TTC23, BRF1, GABBR2, ABCB9, STK17B, ROCK2, KIAA0319L, SLC67A1-AS, SH3BP2, POLG, APBA1, KLHL25, SEMA3B, ONECUT2, RBFOX1, GPR137, EPHB2, ZCCHC24, YIPF4, ZFP36L2, CYFIP2, WDR76,
PBXIP1, VIM, CASP2, GRPR, HERC2P3, OSGIN2, COL1A1, ICA1, ALDH7A1, CD82, APBA2, FAM50B, SLC48A1, RCHY1, CCDC85B, TMEM63A, SLC6A6, GK, CYP4F12, ITPR3, SERPINB8, HNRNPA3P1, ACVR1B, NAB2, WSB1,
PPP1R9A, ARHGDIB, PCSK6, CAVIN1, TTC38, MRPS12, WHRN, PAPPA2, SPART, IL1B, TRIM68, EXOG, HIVEP3, LAT2, TSPAN9, CBFA2T2, RPL13P5, SHOX2, OAS3, PCDHGA10, VEGFA, PIGR, MTCL2, ABCC8, SCGB2A2,
MLLT10, BAIAP3, GCNT2, TMC6, THBS3, EMC1, MMP25, PLCD1, VDR, RUNX1, GMPR, ALCAM, PMCHL1, SRC, FANCA, INA, PRODH, SEMA4A, SIDT1, PCDHB3, PRKDC, LTBP2, RAB6B, HOXC4, FMO5

Decreased expression (96):
ABL2 ACADSB ADGRE5 AHDC1 ALKBH4 AP3M2 APOBEC2 ARMCX2 AUTS2 BATF BLNK C1orf159 C1QB C5AR2 C8orf44 CCDC71 CEMIP CENPO CHRNA6 CIDEB CRLF1 DEF6 DTX4 DUSP13B DUSP2
F2R FAM53B GAMT GLS2 GUCY1B2 H2BC17 H3C6 H4C5 HOXC5 HOXC8 IRS4 KDM8 KLF7 KREMEN2 KRI1 LAMP3 LYL1 MAGEA3 MAPK3 MCOLN3 MMP15 MMP2 MRPL52 MYOZ3 NME5
NXPE3 PARD6A PCBP4 PIGQ PLEKHO2 PODNL1 QPCTL REPS2 RNF126P1 RNF2 RNF43 SCHIP1 SCRN3 SDC3 SERPINI2 SETD1A SIGIRR SIRT6 SLC10A1 SLC16A10 SLC2A6 SLC2A8 SLC7A2 SLC8B1 SP1
SPRY1 TAB1 TBC1D22B THRB TM4SF5 TOR4A TRDMT1 TSNAXIP1 TTC33 USP6NL WNT16 YIF1B ZBTB33 ZBTB48 ZDHHC11 ZNF10 ZNF286A ZNF428 ZNF484 ZNF682 ZSCAN26
